Organism: Homo sapiens
Source: Enrichr library LINCS L1000 Chem Pert
Set type: genes differentially expressed after treatment with a drug or compound
Resource: https://clue.io/

Up-regulated or higher (80):
- BAHCC1 (BAH domain and coiled-coil containing 1)
- KIRREL1 (kirre like nephrin family adhesion molecule 1)
- CCDC91 (coiled-coil domain containing 91)
- CNOT3 (CCR4-NOT transcription complex subunit 3)
- ITGB5 (integrin subunit beta 5)
- ITGB6 (integrin subunit beta 6)
- SNTB2 (syntrophin beta 2)
- IFNW1 (interferon omega 1)
- BBIP1 (BBSome interacting protein 1)
- DLEC1 (DLEC1 cilia and flagella associated protein)
- TNK2 (tyrosine kinase non receptor 2)
- NUP214 (nucleoporin 214)
- DPT (dermatopontin)
- PPIB (peptidylprolyl isomerase B)
- ZNF132 (zinc finger protein 132)
- KIR3DL1 (killer cell immunoglobulin like receptor, three Ig domains and long cytoplasmic tail 1)
- DOCK6 (dedicator of cytokinesis 6)
- IL22RA1 (interleukin 22 receptor subunit alpha 1)
- IQCH (IQ motif containing H)
- CHD7 (chromodomain helicase DNA binding protein 7)
- ASB4 (ankyrin repeat and SOCS box containing 4)
- ITCH (itchy E3 ubiquitin protein ligase)
- RERE (arginine-glutamic acid dipeptide repeats)
- FAM234B (family with sequence similarity 234 member B)
- PGRMC1 (progesterone receptor membrane component 1)
- PCDH1 (protocadherin 1)
- FN1 (fibronectin 1)
- HLA-DRA (major histocompatibility complex, class II, DR alpha)
- CNOT8 (CCR4-NOT transcription complex subunit 8)
- ARHGAP19 (Rho GTPase activating protein 19)
- AOX1 (aldehyde oxidase 1)
- HLF (HLF transcription factor, PAR bZIP family member)
- RGS10 (regulator of G protein signaling 10)
- ITPK1 (inositol-tetrakisphosphate 1-kinase)
- CEP72 (centrosomal protein 72)
- HUS1 (HUS1 checkpoint clamp component)
- ATP2B2 (ATPase plasma membrane Ca2+ transporting 2)
- DTX2 (deltex E3 ubiquitin ligase 2)
- CASP10 (caspase 10)
- DDX10 (DEAD-box helicase 10)
- NOX4 (NADPH oxidase 4)
- IFI44L (interferon induced protein 44 like)
- PLEKHH3 (pleckstrin homology, MyTH4 and FERM domain containing H3)
- NABP1 (nucleic acid binding protein 1)
- DOCK9 (dedicator of cytokinesis 9)
- ARHGEF6 (Rac/Cdc42 guanine nucleotide exchange factor 6)
- KCNJ12 (potassium inwardly rectifying channel subfamily J member 12)
- UBE2C (ubiquitin conjugating enzyme E2 C)
- ATP5MJ (ATP synthase membrane subunit j)
- CLCNKB (chloride voltage-gated channel Kb)
- DEPTOR (DEP domain containing MTOR interacting protein)
- MIS18A (MIS18 kinetochore protein A)
- PRUNE1 (prune exopolyphosphatase 1)
- PPP2R5D (protein phosphatase 2 regulatory subunit B'delta)
- HLTF (helicase like transcription factor)
- PPIA (peptidylprolyl isomerase A)
- FAM149B1 (family with sequence similarity 149 member B1)
- ATXN1 (ataxin 1)
- ARHGAP33 (Rho GTPase activating protein 33)
- ARSD (arylsulfatase D)
- HNRNPA3 (heterogeneous nuclear ribonucleoprotein A3)
- SUB1 (SUB1 regulator of transcription)
- UBQLN2 (ubiquilin 2)
- ID4 (inhibitor of DNA binding 4)
- PRKCI (protein kinase C iota)
- ESR1 (estrogen receptor 1)
- PDE4DIP (phosphodiesterase 4D interacting protein)
- AVEN (apoptosis and caspase activation inhibitor)
- TCF12 (transcription factor 12)
- PPFIBP2 (PPFIB scaffold protein 2)
- GNA15 (G protein subunit alpha 15)
- HEBP1 (heme binding protein 1)
- NSUN6 (NOP2/Sun RNA methyltransferase 6)
- CACNA1I (calcium voltage-gated channel subunit alpha1 I)
- CALU (calumenin)
- CDKN1B (cyclin dependent kinase inhibitor 1B)
- ANGPT2 (angiopoietin 2)
- APMAP (adipocyte plasma membrane associated protein)
- AGER (advanced glycosylation end-product specific receptor)
- ATP6V0A2 (ATPase H+ transporting V0 subunit a2)

Down-regulated or lower (45):
ABCA6 APOBR ATP6V1D BNC2 C1GALT1 C1QA C1QB CALM1 CD8B CHIC2 CHRNG COL10A1 COL14A1 DAG1 DIAPH1 EIF2B3 EPS8L1 EVA1B EVX1 FBP2 FBXO11 FIS1 GLI2 IQGAP1 JADE2
METRN NGRN NIPSNAP1 PARP1 RAB11B RTF2 SCP2 SLC25A13 SMIM8 STAT5B STUM TBP TMEM74B TNFRSF9 YJU2 ZNF821 ZNF862 ZNF91 ZSCAN5A ZSWIM1

Gene set: CPC008 PC3 24H-BRD-K53780220-10.0
